Organism: Mus musculus
Source: Enrichr library Gene Perturbations from GEO
Set type: genes differentially expressed after knockdown, knockout, mutation or overexpression of the named gene
Resource: http://www.ncbi.nlm.nih.gov/geo/

Up-regulated or higher (389):
Camkk1, CCL13, Eif4e3, Ca13, Pkp2, Spsb4, Myom3, Adgrg6, Slc6a8, Slc1a2, Cd3d, C5ORF47, Tpcn1, Mrap, Akt3, Ptafr, Gtsf1, Rab38, Lamc2, Hopx, Papss2, Crip1, Scly, Tmem171, Acer3,
Pla2g7, Prnp, Cited4, Lipn, Greb1, Mansc1, Tnip3, Gpr84, Cst6, Slc22a4, Lama1, Palmd, Ecm1, Fam20c, Hnmt, Fkbp11, Ptgs1, Tmem37, Rilpl1, Mmp2, B3galnt1, Yap1, Blnk, S100a9, Ppic,
Mark1, Oit3, Endod1, Gfi1, Procr, Ptk2, Mnd1, C1qc, Acsl3, Col6a3, Col5a3, Ube2e2, Abcb1b, C15ORF48, C1qtnf6, Epas1, Ccdc38, Lrg1, Tcp11x2, Nags, Slc2a1, Mmp9, Mustn1, Slc36a2, Fgd6,
Fabp7, Mmp12, Cdh5, S100a1, Gpnmb, Ebi3, Acox2, Padi2, Cd63, Ca2, Ablim1, Cd200, Npy, Adcy9, Mast4, Fhl2, Gng11, Myo5a, Lpar3, Rassf8, Ch25h, Arrb1, Slc27a6, Tspan4, Pmp22,
Lhx2, Folr2, C1qa, Cd109, Slc10a6, Kcnn4, Naaladl1, Hal, Rcn1, Arap2, Fbp1, Clstn3, Flvcr1, Slc31a1, Cpeb1, Slfn5, CCL3L3, Tmem26, Hpse, B4galt6, Ass1, Rell1, Thbs1, Myo18b, Cavin4,
Kif1a, Il6, Vash2, Rbpms2, Cxcr1, Gfpt2, Pdgfra, Syngr1, Cmpk2, Abcc3, Cox6a2, Col4a2, Tent5c, Csf1, Lrrc27, Odad2, Reg3g, Gadd45a, Prss3, Tlr1, Asap2, Ephx4, Serpind1, Plcb4, Ier3,
Tspan7, Stxbp5, Slamf7, Sox7, Cd79b, Slc6a12, Cebpe, Aoah, Lamb1, Inhba, Atp1a3, Fstl1, Slc22a12, Gpr176, Ripk4, Myo10, Hspb8, Grm8, Tspan3, Tmem40, Ninj1, Rasgrp1, Cnrip1, Mfge8, C1qb,
Rgs18, Or8b4, Zranb3, Tns3, Bok, Zdhhc14, Igf1, Ccnd1, Angptl2, KIAA1244, C4ORF19, Fam181b, Pstpip1, Hoxb7, Slc11a1, Scn1b, Igf2bp3, Pdpn, Smyd2, Prkar1b, Slc6a13, Aqp9, Grtp1, Pdgfa, Sel1l3,
Fam117a, Aadat, Cd3g, Hbegf, Ldhb, Dmkn, Fam110c, Grap, Thrb, Atf7ip2, Nsmaf, Ca6, Trem2, Plbd1, Arhgap10, C3ar1, Gata3, Elovl7, Acod1, Cdr2l, Or8g2, Rasa4, Arnt2, Mmp14, Lama4,
Aldh3a1, Adamtsl5, Wfs1, Sdc1, Gpc1, Clec4d, Sdc4, Cdo1, Cadm1, Bag2, Chst11, Rab34, Slco4a1, Htra1, CYP2J2, Etv1, Rsad2, Plpp3, Fgl2, Rgs1, Pcsk6, Dusp4, Cyfip2, Arg2, C9ORF43,
Htr2b, Slc30a4, Ckap4, Msr1, Tnfaip8l3, Mreg, H1f3, Ptgir, Lrp11, Awat1, Sestd1, Dach1, Igfbp6, Treml2, Cdk18, Ifitm2, Gas6, Gypc, Tarm1, Rhou, Slc6a9, Armcx2, Pde8b, Cmtm8, Sphk1,
Vps37b, Pdlim4, Sash1, KIAA1147, Cmklr1, Adgre5, Tbx1, Tmeff1, Itgb3, St8sia4, Rasgrp3, Dapk2, Arg1, Ank, Rai14, Grem1, Map3k6, Tst, Tceal5, Hp, Lat2, Gng8, Ripply3, C7ORF31, Mmp13,
Btbd3, Usp18, Gng12, Stac2, St14, P4ha2, Gnb4, P2ry1, Adam8, Zbtb7c, Prss46, Dlg3, Hcn3, F3, Apbb2, Ikbke, Pla2g2d, Qpct, Cc2d2a, Rnf128, Pdzk1ip1, Chchd10, Nol3, Adra2c, Cds1,
Ephx2, Slamf8, Cd200r1l, Timp1, Clec5a, Tfrc, Syde1, Slc28a2, Rbp4, Aldh1a2, Col4a1, Lims2, Asns, Rsph9, Abcg2, Clca1, Gpr68, Tceal1, Abtb2, Bcr, Entpd3, Ceacam19, Slc7a11, Pkdcc, Ltbp3,
Flnb, Adcy4, Ccl24, Cd93, Dhdh, Bcl7a, Shox2, Gask1b, Cpne2, Kcnmb1, Abca8b, Anpep, Gstm1, Tspan13, Nedd4l, Trib3, Vcl, Il7r, Gcnt3, S100a8, Lrrc1, Fyb1, Sema4d, Insl6, Spp1,
Tmem114, Rilpl2, Nrcam, Tnfsf8, Hoxb4, Mafb, Man1a, Vasn, Thy1, Socs3, Prkcb, Igf2r, Ccl4, Adgrg3

Down-regulated or lower (211):
Abca1, Acap1, Acvr1c, Adam22, Adamts10, Adgrg1, Adra2a, Akap5, Alox5, Aloxe3, Apcdd1, Areg, Arhgap29, Atp6v0e2, Bmf, C17ORF96, C3ORF58, C5ar1, C8ORF58, CALML5, Cchcr1, Ccl22, Ccr6, Cd101, Cd300e,
Cd74, Cdc42ep5, Cdon, Cidec, Ciita, Cldn1, Clec4a2, Clic6, Col14a1, Colec12, Coro1a, Coro2b, Coro6, Cpne5, Cx3cl1, Cxcl14, Cyp2s1, Dclk3, Ddx43, Dgkg, Dna2, Ehd2, Eid1, Elovl2, Elovl6,
Enam, Enho, Enpp3, Entrep1, Epcam, Ereg, Esrrg, Fabp1, Fam131a, Fam43a, Fam89a, Fap, FCGR1A, Fcgrt, Fgf1, Flt1, Foxred2, Fpr1, Fpr2, Frk, G0s2, Gal, Gls2, Gpr141, Gpr156,
Gpr33, Gpr34, Grap2, Grb7, Grhl1, Grk3, Hepacam2, Hip1r, HLA-DMA, HLA-DMB, HLA-DQA1, HLA-DQB1, Hr, Hspa12a, Htr2c, Id1, Iffo1, Il18, Impa2, Ints6l, Ipcef1, Iqgap2, Itgad, Kazald1, Kcnip4,
Kcnk5, Kdm5d, KIAA0895, Kifc3, Klk13, Klk8, Krt79, Lepr, Lgals4, Lipf, Lmtk2, Lrig3, Lsr, Ltbp2, Lypd6b, Matn2, Mbnl3, Mctp2, Mfng, Mfsd2a, Mfsd6l, Mical3, Mkx, Mlf1, Ms4a3,
Mylip, Nanos1, Net1, Niban1, Nid2, Nkx2-1, Nr0b1, Nr1d1, Nt5e, Ocln, Oplah, Id3, Oscp1, Patj, Pbx1, Pde10a, Pdgfc, Penk, Perp, Pilra, Pilrb1, Plcl1, Pld4, Plekhh1, Pnpla5,
Ppm1j, Ppm1n, Ppp1r9a, Ptgs2, Pwwp3b, Rab39a, Rab40b, Rab44, Rara, Rasgef1b, Rassf6, Rhof, Rnd3, Rras2, Rtn2, Rufy4, Scel, Sec14l2, Sh2d3c, Sh3rf2, Shisa7, SIGLEC8, Slc22a17, Slc4a11, Slc6a4,
Slc9a2, Slc9a9, Smad6, Sobp, Sod3, Spag11b, Spint1, Spns2, Spry1, Stk39, Sult4a1, Syn1, Syne2, Tc2n, Tcaf1, Tgfb2, Tlr5, Tmem229a, Tnfrsf18, Tnfsf13b, Tnnt2, Tppp, Tppp3, Treh, Trerf1,
Trp53i11, Ucp1, Ucp3, Unc13b, Unc5a, Wwtr1, Zbtb32, Zcwpw1, Zeb1, Zfp354a, Zfp575

Gene set: Bach2 KO mouse GSE54050 sample 2773
Study: GSE54050
